# ESRP1

Organism: Homo sapiens
Source: CM4AI KOLF21J CRISPRi Gene Perturbation Atlas, Harmonizome

Up-regulated genes (251):
SGSH, FAABTP, MIP, CDH22, NCCRP1, MYH6, FCRLB, LAMP5, LMBRD2, PAGE4, GTF2A1L, DYNAP, TTC33, PRAP1, ASAH2, CIITA, CST5, TAF10, CHCT1, C7orf25, RNF112, NAALADL2, PCDHGA12, OR2A12, PTK2,
WDR64, PDZRN4, PLRG1, CYB5R5, DBH, PCDHGB2, PLGLB2, FDXACB1, TMEM45B, COL7A1, KLK12, PSD4, SPAG8, HSPB1, LIPK, NAMPT, FCMR, SPINK14, GLRB, FAM107A, CIDEB, SPDYE17, HMGB4, UNC13C, SPDYC,
WDR93, NOP2, C1orf53, LRRK2, PRSS2, GRP, ERICH6, GABRR2, MINDY2, ARMC12, WFDC11, AFF1, TBPL2, POLR2J2, SLC22A25, NYX, TUBA8, ZNF324B, GIMAP4, CGB2, RS1, NEURL1, CLDN5, CST4, PSMA8,
KCNIP3, TNFRSF19, RRAS2, HAL, STMN4, LCN15, PTP4A1, TXNDC8, SPDYE6, TNC, IGFBP3, GATA1, C1orf87, CCDC38, HCLS1, LRRC9, OR8D4, PPP1R9B, KIAA0753, ARHGAP20, HSD3B7, MSC, PRSS21, SDR9C7, GLUD2,
ORM2, TASOR2, KRTAP5-11, DUSP15, LYNX1, C1QL2, IFI6, TLR10, C11orf96, MYH3, VCX2, POTEF, ZFTRAF1, PTPN7, OR56B2, BTNL9, KRTAP10-12, FRMPD2, EPB42, FAM240C, NOL7, MAGED4, RTRAF, RASD1, FAM135B,
CIMIP7, CYP26A1, MID2, SRBD1, ERICH6B, CHRM4, ST8SIA4, PRH2, TDRD9, CASP9, NBEAL2, DLX3, ALG10B, GCKR, NAV2, LGALS14, LY6L, PIK3C2G, P2RX3, CHST5, LOXHD1, TDRD1, GRHL3, LMNTD1, MAP2K1,
POPDC3, ACOT1, SLC6A18, MTCH1, CORT, NPC1L1, SNAP25, HEATR5B, IL4I1, TCEANC2, TMIE, PPP1R14C, PLIN4, TGM2, C18orf63, HCRT, OR4N2, MUC4, TMEM235, TCERG1, SLC22A1, PCDHB8, SPEGNB, ACAT2, ROM1,
CHRNG, GASK1A, ACTR10, SHCBP1L, TSPO2, CA9, GARIN1B, PCDHGA9, CES4A, RTF2, SLC25A30, TIGD3, SPMIP6, TRIM75, CHRND, COL8A2, AANAT, NPIPA6, REC114, TRAPPC8, GBA3, APOBEC4, GPRC5A, SFTA2, TTLL13,
SLC12A1, OR52N4, DOK2, FAM110D, TNR, BAAT, TRIM17, ANXA8, IFITM10, NPIPA2, HRH3, AQP1, MS4A6E, PLXNA2, CDC20B, CSRNP1, CSF1R, IMPG1, GDF6, SAMD10, FBXO25, LRRC71, OOSP1, STRC, CYP2C19,
B3GALT2, IL17D, SALL4, CCR8, FBXO33, TPPP2, OPTC, S100Z, CHRFAM7A, SLC51B, GOLGA6D, RASGRP3, RSPH1, ADH6, NDEL1, ZC3H11C, RNPEPL1, MMAA, DIRAS3, ARHGAP24, RLN1, YPEL3, RGPD4, TMEM38B, RORC,
SPINK13
